Organism: Homo sapiens
Source: Harmonizome dataset CM4AI KOLF21J CRISPRi Gene Perturbation Atlas
Set type: gene perturbation
Association: gene-gene perturbation associations by differential expression of gene A following perturbation of gene B
Measurement: gene expression by RNA-seq

Increased expression (248):
MYT1L EIF3CL SFXN3 LANCL3 ZNF688 TRPV2 RAPSN RPL3L LCN15 BCO1 AGBL4 SEMG1 VAX2 ACOT1 GNG8 EXTL1 GFI1B RUNDC3A RTN4RL1 RBP4 CCN5 SHISAL2A PNLDC1 LMX1B DRC1
CFAP100 RGS8 DGKG KCNE2 LGI1 H3-7 SLC16A11 OR51A7 SCG2 IL6R COLEC10 PLIN1 EGFLAM CFAP74 FOLR1 B3GNT6 GJA3 ACOT12 TMEM176A HES3 SERPINE1 TSSK2 F2 ASMT MYO1G
IDUA OTUD6A RFPL2 SPINK14 RFX6 KCNRG KCNMB1 ARHGEF15 WT1 SKOR2 SH2D6 KIAA2012 SPMAP2 LMNTD1 TSPAN8 OR51M1 ABHD14B OR7D2 SLC22A8 C4orf50 ASIC3 FRK PLEK2 C1QTNF9B PKD2L1
FAM240C ANKRD42-DT MEIOSIN CABCOCO1 MINAR2 PCDHGA9 GBP4 SPI1 DUSP8 FMO1 PABPC1L2B ARHGAP15 GTSF1 MAP1LC3C PRB3 KLHL33 PCDHA5 PCDHA2 OR2A1 ISM2 PVRIG TBX22 SLC22A14 CLDN9 TMEM276-ZFTRAF1
ZFP3 S100G FAM186A C1QTNF2 PRRT4 MIP TLR9 DMBX1 C1orf162 NR1I3 NDRG1 ACSM4 OXGR1 OR56A4 NXNL1 CDC20B EFCAB3 SERPINB3 NAT2 CPSF4L CNTF SOWAHA NIM1K CCDC70 TBPL2
KCNA7 SLC7A9 GP1BB PALMD QRFP AKR1B10 ADAMDEC1 DGCR6 LCN9 CRYBA4 NT5DC4 GDPD3 DMRT1 CSF1R RPGRIP1 IP6K3 IDI2 ITGA11 HMGB4 UTS2R MAP3K19 ALDH3A1 COX6A2 PCDHGA3 COX7B2
CAPZA1 P2RX2 P2RX3 AKR7A3 TMEM132E VCAM1 GOLGA8R BTBD19 GALNTL5 MEIG1 APOL4 SLC28A1 THEM5 CHTF8 CD226 ZC3H11B OR14A2 IL17D RAB7B RNF224 ITGA8 SIDT1 MSMB CLCN4 CSNK2A3
ACY3 ITIH4 GREM1 EPHB3 NR4A2 ACTR3C AQP10 ZNF282 TNFRSF1B SLC52A3 GYPC LTO1 NAP1L4 EFS ZNF136 GBF1 PAQR7 LCMT2 PLEKHA2 GREB1 OR6C2 TRA2B TNRC6B CTU2 EXOSC1
KLHL6 TMEM213 LSM11 PACS2 RXFP1 OR2F1 SBNO1 SPINK2 CBARP VEGFA LRRC41 FHIP1B PPP1R16B GLOD4 IKZF3 LMNTD2 ZNF473 SNAP91 CYP2C18 ATP5PF CNGB3 GEMIN6 SH2D3A ILRUN APOE
FAAH2 LYSMD1 DAPK2 JADE3 RECQL SNX3 AMT ADAMTS1 ARPC1A RERE SELENOT RNF138 REXO1 ULBP3 TRHDE UBE2E1 RSBN1L TMX3 FAM133B CMBL SHISAL1 NBPF11 SMC1B

Decreased expression (124):
- GUCA1B (guanylate cyclase activator 1B)
- VIPR1 (vasoactive intestinal peptide receptor 1)
- ADM5 (adrenomedullin 5 (putative))
- THAP10 (THAP domain containing 10)
- RGN (regucalcin)
- TEX30 (testis expressed 30)
- ELMOD1 (ELMO domain containing 1)
- USP35 (ubiquitin specific peptidase 35)
- CRYGS (crystallin gamma S)
- CACNG8 (calcium voltage-gated channel auxiliary subunit gamma 8)
- PLCE1 (phospholipase C epsilon 1)
- CCR10 (C-C motif chemokine receptor 10)
- STAR (steroidogenic acute regulatory protein)
- SLC6A3 (solute carrier family 6 member 3)
- GAB3 (GRB2 associated binding protein 3)
- CCDC121 (coiled-coil domain containing 121)
- SH2D4B (SH2 domain containing 4B)
- IGFL4 (IGF like family member 4)
- DHDH (dihydrodiol dehydrogenase)
- SULT1C4 (sulfotransferase family 1C member 4)
- NXPH4 (neurexophilin 4)
- NPB (neuropeptide B)
- ZNF396 (zinc finger protein 396)
- HCRTR2 (hypocretin receptor 2)
- KCNIP3 (potassium voltage-gated channel interacting protein 3)
- IRGM (immunity related GTPase M)
- C11orf42 (chromosome 11 open reading frame 42)
- LOC112694756 (uncharaterized LOC112694756)
- CLTRN (collectrin, amino acid transport regulator)
- IFI35 (interferon induced protein 35)
- MMAA (metabolism of cobalamin associated A)
- ITGA10 (integrin subunit alpha 10)
- CCDC78 (coiled-coil domain containing 78)
- RAG2 (recombination activating 2)
- LAT (linker for activation of T cells)
- NPIPA6 (nuclear pore complex interacting protein family, member A6)
- FCRLB (Fc receptor like B)
- DDX54 (DEAD-box helicase 54)
- POFUT3 (protein O-fucosyltransferase 3)
- RFNG (RFNG O-fucosylpeptide 3-beta-N-acetylglucosaminyltransferase)
- SOX10 (SRY-box transcription factor 10)
- ZNF699 (zinc finger protein 699)
- SLC33A2 (solute carrier family 33 member 2)
- SLC35F6 (solute carrier family 35 member F6)
- CYB561D2 (cytochrome b561 family member D2)
- RIOX1 (ribosomal oxygenase 1)
- IP6K2 (inositol hexakisphosphate kinase 2)
- DHX9 (DExH-box helicase 9)
- GID4 (GID complex subunit 4 homolog)
- ATAD5 (ATPase family AAA domain containing 5)
- CCDC69 (coiled-coil domain containing 69)
- ZDHHC1 (zDHHC palmitoyltransferase 1)
- HTATSF1 (HIV-1 Tat specific factor 1)
- KIFC2 (kinesin family member C2)
- SLC17A7 (solute carrier family 17 member 7)
- ILDR1 (immunoglobulin like domain containing receptor 1)
- CDADC1 (cytidine and dCMP deaminase domain containing 1)
- DGKH (diacylglycerol kinase eta)
- PLEKHG1 (pleckstrin homology and RhoGEF domain containing G1)
- LAS1L (LAS1 like ribosome biogenesis factor)
- NSFL1C (NSFL1 cofactor)
- ATP6V1H (ATPase H+ transporting V1 subunit H)
- FAM219B (family with sequence similarity 219 member B)
- METTL9 (methyltransferase 9, His-X-His N1(pi)-histidine)
- PKM (pyruvate kinase M1/2)
- CRELD1 (CRELD disulfide isomerase 1)
- RXRA (retinoid X receptor alpha)
- TMEM62 (transmembrane protein 62)
- SYT10 (synaptotagmin 10)
- C22orf15 (chromosome 22 open reading frame 15)
- HNRNPF (heterogeneous nuclear ribonucleoprotein F)
- TBCB (tubulin folding cofactor B)
- CPAMD8 (C3 and PZP like alpha-2-macroglobulin domain containing 8)
- TMEM116 (transmembrane protein 116)
- NR1H2 (nuclear receptor subfamily 1 group H member 2)
- C5 (complement C5)
- PRRT2 (proline rich transmembrane protein 2)
- TRIM54 (tripartite motif containing 54)
- CILP2 (cartilage intermediate layer protein 2)
- NPIPA5 (nuclear pore complex interacting protein family member A5)
- MAMLD1 (mastermind like domain containing 1)
- CABLES1 (Cdk5 and Abl enzyme substrate 1)
- ZNF506 (zinc finger protein 506)
- NLK (nemo like kinase)
- SMYD3 (SET and MYND domain containing 3)
- CAMKV (CaM kinase like vesicle associated)
- SYK (spleen associated tyrosine kinase)
- MTURN (maturin, neural progenitor differentiation regulator homolog)
- MOCS1 (molybdenum cofactor synthesis 1)
- ANGPTL4 (angiopoietin like 4)
- UBTD2 (ubiquitin domain containing 2)
- NHEJ1 (non-homologous end joining factor 1)
- EME2 (essential meiotic structure-specific endonuclease subunit 2)
- RELT (RELT TNF receptor)
- YY2 (YY2 transcription factor)
- ZNF497 (zinc finger protein 497)
- CHST2 (carbohydrate sulfotransferase 2)
- SCN4B (sodium voltage-gated channel beta subunit 4)
- ARID2 (AT-rich interaction domain 2)
- ZNF334 (zinc finger protein 334)
- ADAM10 (ADAM metallopeptidase domain 10)
- SCN1B (sodium voltage-gated channel beta subunit 1)
- RHOC (ras homolog family member C)
- LZTS3 (leucine zipper tumor suppressor family member 3)
- CDK3 (cyclin dependent kinase 3)
- PRKAR1A (protein kinase cAMP-dependent type I regulatory subunit alpha)
- PPP1R35 (protein phosphatase 1 regulatory subunit 35)
- IFRD2 (interferon related developmental regulator 2)
- DZIP1 (DAZ interacting zinc finger protein 1)
- FRMD8 (FERM domain containing 8)
- PIGM (phosphatidylinositol glycan anchor biosynthesis class M)
- H4C5 (H4 clustered histone 5)
- PSMD13 (proteasome 26S subunit, non-ATPase 13)
- COL9A1 (collagen type IX alpha 1 chain)
- FRMPD3 (FERM and PDZ domain containing 3)
- PLPPR4 (phospholipid phosphatase related 4)
- AUH (AU RNA binding methylglutaconyl-CoA hydratase)
- PPP2R3B (protein phosphatase 2 regulatory subunit B''beta)
- GRAMD1A (GRAM domain containing 1A)
- ETS1 (ETS proto-oncogene 1, transcription factor)
- PRAG1 (PEAK1 related, kinase-activating pseudokinase 1)
- RGS17 (regulator of G protein signaling 17)
- DNTTIP2 (deoxynucleotidyltransferase terminal interacting protein 2)
- TSPO (translocator protein)

Gene list: PRR15
proline rich 15.  (NCBI Entrez Gene Database, 222171)
